# MYC OE MOUSE GSE55272 CREEDSID GENE 1827

Organism: Mus musculus
Source: Enrichr library TF Perturbations Followed by Expression
Set type: genes differentially expressed after knockdown, knockout, mutation or overexpression of the named gene
Resource: http://www.ncbi.nlm.nih.gov/geo/

Up-regulated or higher (203):
Mtarc1 ACSM2A Mmp9 Adam32 Mogat2 Slc6a19 Hephl1 Zwilch Scgb1a1 Tnp2 Ly6d Cxcr6 Smpx Garin2 Hr Slc13a1 Gbp5 Tmco2 Jchain Ptgfr Mep1a Scg3 Wdr19 Ifi44 Cdrt4
Spam1 Gapdhs Atp10b Npy Cldn8 Allc Cabyr Tlcd2 Glb1l3 Arhgap20 Pgk2 Slc2a5 Tnp1 Akap3 Gk2 Marchf10 Ugt3a1 Ttr Slc34a1 Trat1 Sycp3 Ccn3 Slc25a19 Gprin3 Pcp4
Ccdc152 Adam5 Acss2 Dnajb13 Mest Rnase12 Vnn1 Actg2 Cwh43 Kcnk3 Slc15a5 Slc5a12 Ces5a Pate2 Fabp9 Peg10 Crisp1 Slc12a3 Pilra Garin5b Upk1a Asb17 Acaca Nkd1 Unc119
Prm1 Tacstd2 Acly Acmsd Spz1 Bend6 Nsdhl Cubn Akap4 Orm1 Hao2 Smcp Sash3 Ccl24 Meig1 Tslp Pah Defb1 Cltrn Cst8 Psca Rnase9 Acta1 Fgf13 Dnase1
Hgd Slc22a8 Wfdc9 Spata3 Spink8 Ccdc54 C6 Spata4 Gapt Gabrq Atp8b3 Pla2g2d Dnajc5b Sptssb Prss58 Pmis2 Ccl17 Mal2 Odf1 Cdkn3 Dkkl1 Crisp2 Eppin Paqr9 Miox
Pabpc1 Mael Acrv1 Klk1 Lrrc19 Xkrx Tdo2 Iqcf3 Chst4 Slc7a13 Gsg1 Sfrp4 Lect2 Rpl39l Folh1 Clgn Sstr4 Elovl6 Oaz3 Spint3 Plaat5 Ldhc Slc27a2 Spem1 Prss55
Lcn12 Garin1a Ubqlnl Dmrt2 Tmem255a Rgs13 Odam Anxa13 Nt5c1b Tmsb15a Cr2 Pmepa1 Oxtr Ddi1 Abcb5 Spata19 Acbd7 Dnajc5g Lelp1 Txndc2 Pamr1 Ptger3 Sorl1 Ifit3 Serpine1
Gys2 Cyp1a2 Cd79a Abcc2 Ptgs2 G6pc1 Ugt3a2 Wfdc13 Cabs1 Timd4 Cnn1 Cby2 Stard6 Adgrf4 Elovl3 Hmgb4 Adam7 DEFB4A Sprr1a Trgv2 Prr30 Tuba1a Phf7 Me1 Aldob
ADAM3A Cyp17a1 Glyat

Down-regulated or lower (209):
Acsbg1, Adam12, Adam8, Adcy8, Adgre1, Adgrg2, Agr3, Ahsp, Ak7, Angpt1, Ano5, Aoc1, Dao, Apobec1, Atf3, Atp6v0d2, Atp8b4, B4galnt2, Bbox1, Bex1, Cadm1, Calca, Calml3, Capsl, Ccl28, Ccl3,
Ccl5, Ccna2, Ccr7, Cd180, Cd72, Cd83, Cd84, Cd8b1, Cdh16, Cdhr3, Cdhr5, Cdk1, Celsr1, Cfap44, Cfap54, Cfap61, Cfap65, Cfi, Chad, Chdh, Chl1, Cldn2, Clec12a, Clec7a, Clic6,
Clxn, Cpe, Crabp1, Cst7, Ctsk, Cxcl14, Cxcr2, Dcdc2a, Dnah12, Dnah5, Dnah6, Dnah9, Dnai3, Dnaja4, Dnali1, Dpep2, Drc12, Dscc1, Dynlrb2, Efcab10, Elf3, Elmod1, Enkur, Eno4, Epcam,
FAM183BP, Fam216b, Fam81a, Fat3, Fermt1, Fgfr4, Fndc7, Gdf3, Gjb3, Gpnmb, Gpr65, Greb1, Gria1, Gzmb, Gzmk, Hexb, Hnf1b, Hpgds, Htr2b, Hydin, Ifnl3, Igf2bp2, Ighg3, Il2rb, Il33,
Itgax, Iyd, Kcnj2, Kcnk1, Kcnmb1, Klk5, Klrc1, Krr1, Lair1, Lce3a, Lcn2, Lilrb4a, Lipa, Lrrc74b, Mc5r, Mcoln3, Mfap4, Milr1, Mmd2, Mmp12, Mmp7, Mmp8, Mmrn1, Mpeg1, Ms4a7,
Mt3, Myo15b, Myo1e, Myot, Nceh1, Nkg7, Nme5, Nme9, Myc, Npl, Nrcam, Nt5e, Nxf3, Pcp4l1, Pipox, Pkhd1, Plet1, Ppargc1a, Ppil6, Ppp1r1b, Prg4, Ptx3, Rgs1, Rgs2, Rnf128,
Rsph4a, S100a9, Saa1, Saa2, SAA3P, Sall1, Scgb1c1, Sel1l3, Spp1, Slc26a3, Slc30a2, Slc37a2, Slc44a4, Lat2, Slc7a9, Slc9a3, Snora16a, Snora24, SNORA2C, Snora31, Snora44, Snora61, Snora73a, Snora74a, SNORD103C,
Snord118, Snord15b, Snord33, Snord35b, Snord49a, Snord49b, Snord52, Snord68, Snord73b, Sntn, Sorcs2, Spag11b, Srd5a2, Stap1, Stmn1, Stoml3, Sult1c2, Susd4, Syt10, Terc, Timp1, Tlr1, Tlr8, Tm4sf19, Tmem212,
Tnfrsf11a, Tpx2, Trem2, Tst, Vil1, Wnk2, Zdbf2, Zranb3

Study: GSE55272
